Organism: Homo sapiens
Source: Harmonizome dataset LINCS L1000 CMAP Signatures of Differentially Expressed Genes for Small Molecules
Set type: small molecule perturbation
Association: gene-small molecule associations by differential expression of gene following small molecule perturbation
Measurement: gene expression by L1000 assay

Increased expression (175):
1060P11.3, ACE2, ACSL3, ACSM3, ADGRL2, AGR2, APOD, ASPM, ATP6V1A, AUTS2, BAG3, BAZ2B, BCHE, BDH2, BRD8, C1orf54, CARMIL1, CCDC28A, CCNG1, CCNG2, CFB, CGA, CITED2, CLGN, COBL,
COBLL1, COL4A5, CPD, CPS1, CRTAP, CRYZ, CXCL13, DAB2, DCUN1D4, DEFB1, DEPTOR, DLK1, DNAJB1, DYNLRB1, EFHC1, EGF, EGFL6, EGFR, EIF2S3, EIF4B, ELF5, ENPP2, ERBB4, FABP1, FAM13A,
FNBP1, FOLR1, FXR1, GABARAPL1, GABRP, GAS1, GLUL, GNE, GOLGB1, GPNMB, GRAMD2B, GSTM3, GTF3C3, HSP90AB1, HSP90B1, HSPA1A, HSPA2, HSPA4L, HSPA6, HSPA8, HSPB8, HSPD1, HSPH1, IFITM1, IGFBP7,
ITPRID2, JARID2, JMJD6, KIF14, KIF20A, KLHDC10, KNG1, KRT18, LAMA4, LANCL1, LAPTM4B, LDHB, LETMD1, LUM, MATN2, MDFIC, MECOM, MEIS1, MID1, MINDY1, MMUT, MYO6, N4BP2L2, NBR1, NDUFA10,
NFAT5, NRIP3, NUCB2, OBSL1, OGDHL, ORC4, OSBPL9, PDCD4, PDZK1, PECR, PEG10, PFKM, PHACTR2, PIP, PLAGL1, PLCB4, PLIN2, PLTP, PPID, PRAME, PRKAR1A, PSMD10, PTP4A1, PVALB, RETREG1,
RETREG3, RGS2, RHOBTB3, RND3, RPL31, SAT1, SCAF11, SCARB2, SCGB1D2, SCGB2A2, SDCBP, SELENOP, SF3B1, SFRP1, SH3BP5, SLC11A2, SLC26A2, SLC35A3, SLC39A6, SLC3A1, SLC6A14, STAM, STAT3, TBC1D8, TBC1D9,
TCN1, TMT1A, TNFSF10, TNNT1, TOB1, TOM1L1, TOMM34, TRAF5, TRIM2, TSC22D1, TSPAN13, TUG1, TWF1, TXNIP, UBXN7, UGCG, UGT2B28, UPK1B, UPK3B, VTCN1, XBP1, ZBTB18, ZC3H15, ZKSCAN1, ZNF451

Decreased expression (136):
IKBKE, ENC1, NCAM1, GAP43, SLC7A11, PAFAH1B3, SPOCK1, ID4, AKAP12, CEACAM6, SYNGR3, POLE2, SERPINE1, AKR1B10, NXT1, KLF4, AKR1C2, DUSP4, AEBP1, CDKN1A, PYCR1, PEA15, MARCKSL1, PNP, SERPINE2,
PDGFRA, NFKBIA, ABCC3, PFKP, FRZB, H4C3, CHST15, TAGLN, EBP, CCL2, INHBA, ANPEP, THBS1, PRSS2, BMP2, JAG1, ISG15, MMD, CD320, PRKCD, BOP1, MFHAS1, FABP5, RGCC, SCD,
PXMP2, DHRS2, PLPP3, BGN, COMP, FKBP11, AMDHD2, YBX3, HBB, CYP1B1, TNC, SCARB1, TIMM9, SRM, MYH11, TGFBI, ABCB6, CERS6, HAUS7, ZFP36L2, SULF1, SMAD7, PCNA, MYBL2, LSR,
ID3, DTL, CSTA, AREG, DUSP5, COL10A1, CEACAM5, TM4SF1, AKAP1, TYMS, IFRD2, NRN1, MACF1, BHLHE41, ANXA5, S100A9, MT1X, FILIP1L, ITGBL1, NID1, HACD3, FAH, KRT6B, KRT16, SFN,
GPRC5A, HOPX, SLC39A14, S100A7, CDC25A, TPM1, CHI3L1, NQO1, KRT6A, MT2A, FOXG1, ACAT2, SFRP4, PMEPA1, KLF2, PDE8B, EIF4EBP1, CORO1A, ASPN, TGFB1, TUBA4A, CRLF1, IER3, CHST2, NTRK2,
CCN2, CIRBP, CDC42, ID1, AMIGO2, EIF5A, PNMA1, PLN, LRP8, CLTB, RFTN1

Set: BRD-A19500257_geldanamycin_SKBR3_24_h_0.37_um
